Organism: Homo sapiens
Source: Harmonizome dataset NIBR DRUG-seq U2OS MoA Box Gene Expression Profiles
Set type: drug perturbation
Association: gene-drug perturbation associations by differential expression of gene following drug perturbation
Measurement: gene expression by RNA-seq

Increased expression (10):
TMEM258 FOXP1 FAU CYP27A1 LGALS1 ELOB ATP5MF MRPL52 UBC ATP5MC1

Decreased expression (2):
NFKBIA ZNF276

Gene list: AD-72-OW33_0.1uM
Dose=0.1uM, 2-[2-[[3-[(3~{S})-3-azanyl-2,3-dihydro-1-benzofuran-5-yl]-5-(2-cyanopropan-2-yl)phenyl]methoxy]phenyl]ethanoic acid (Novartis, 146673503)
Link: https://pubchem.ncbi.nlm.nih.gov/compound/146673503
